Organism: Homo sapiens
Source: Harmonizome dataset LINCS L1000 CMAP Signatures of Differentially Expressed Genes for Small Molecules
Set type: small molecule perturbation
Association: gene-small molecule associations by differential expression of gene following small molecule perturbation
Measurement: gene expression by L1000 assay

Increased expression (47):
- CST6 (cystatin E/M)
- ECM1 (extracellular matrix protein 1)
- SPINK5 (serine peptidase inhibitor Kazal type 5)
- CA9 (carbonic anhydrase 9)
- AK4 (adenylate kinase 4)
- RPS4Y1 (ribosomal protein S4 Y-linked 1)
- CEACAM5 (CEA cell adhesion molecule 5)
- NREP (neuronal regeneration related protein)
- SLC35F2 (solute carrier family 35 member F2)
- BHLHE40 (basic helix-loop-helix family member e40)
- 1060P11.3
- PLOD2 (procollagen-lysine,2-oxoglutarate 5-dioxygenase 2)
- FN1 (fibronectin 1)
- ADM (adrenomedullin)
- HMGCS1 (3-hydroxy-3-methylglutaryl-CoA synthase 1)
- RARRES2 (retinoic acid receptor responder 2)
- IFI27 (interferon alpha inducible protein 27)
- PGM1 (phosphoglucomutase 1)
- HK2 (hexokinase 2)
- PGK1 (phosphoglycerate kinase 1)
- P4HA1 (prolyl 4-hydroxylase subunit alpha 1)
- SPAG4 (sperm associated antigen 4)
- TMEM45A (transmembrane protein 45A)
- CD44 (CD44 molecule (IN blood group))
- ACKR3 (atypical chemokine receptor 3)
- ALDOC (aldolase, fructose-bisphosphate C)
- S100A9 (S100 calcium binding protein A9)
- NDRG1 (N-myc downstream regulated 1)
- CAST (calpastatin)
- FAM162A (family with sequence similarity 162 member A)
- CEACAM6 (CEA cell adhesion molecule 6)
- TPD52 (tumor protein D52)
- TLCD3A (TLC domain containing 3A)
- EGLN3 (egl-9 family hypoxia inducible factor 3)
- SLC16A3 (solute carrier family 16 member 3)
- BNIP3 (BCL2 interacting protein 3)
- PDK1 (pyruvate dehydrogenase kinase 1)
- SCD (stearoyl-CoA desaturase)
- ENO2 (enolase 2)
- P4HA2 (prolyl 4-hydroxylase subunit alpha 2)
- HILPDA (hypoxia inducible lipid droplet associated)
- FABP1 (fatty acid binding protein 1)
- BNIP3L (BCL2 interacting protein 3 like)
- SLC6A8 (solute carrier family 6 member 8)
- DDIT4 (DNA damage inducible transcript 4)
- KDM3A (lysine demethylase 3A)
- TIPARP (TCDD inducible poly(ADP-ribose) polymerase)

Decreased expression (17):
SLC39A6, TOP2A, UBE2C, GRIA2, CLU, GZMB, PRC1, KIF20A, LTF, CCL5, MEIS2, FOLH1, PLK1, MPPED2, CST7, SERPINA3, AURKA

Set: BRD-K82837433_-666_MCF7_6.0_h_10.0_um
